# Torkinib_LS 180

Organism: Homo sapiens
Source: Harmonizome dataset Tahoe Therapeutics Tahoe 100M Perturbation Atlas
Set type: drug perturbation
Association: gene-drug perturbation associations by differential expression of gene following drug perturbation
Measurement: gene expression by RNA-seq

Torkinib perturbation in LS 180 cell line (Tahoe Therapeutics)

Increased expression (100):
HSP90AA1 RPS12 SLC12A2 RPL37A B2M TPT1 HSPA8 RPL31 EXT1 FTL RPL9 RPL12 LMO7 ENO1 ATP1B1 EEF1A1 RPS17 MT2A RPS3 FAT1 LDHA RPL26 RPS27A RPS27 RPS8
LOC102724023 POTEF RPL35A CRIM1 ZSWIM6 UNC13B RPS19 DNAJA1 MARCHF3 HSP90AB1 RPL7 SQSTM1 PPP1R15A AFF1 CLCN3 RPL37 RPL11 RPL36 RPLP2 RPS25 SIK3 MBNL1 RPL7A ZC3HAV1 CALM1
SPTAN1 RPS18 PARD3B SLC38A2 ISG15 JARID2 MYL6 ASPH PRDX1 EGFR RPS13 RPL36A CRY1 ERRFI1 SPDYA EIF5 RPL19 PPP3CA TUBB4B GBE1 CALR TGFBR3 TPI1 MYO5B RPL3
INTS6 RPL30 RACK1 SGMS2 HIVEP2 IFI27 RPS6 FOSB KLF5 DNAJB1 DYNC1H1 MYO1E YWHAG ENO2 RPL15 HSPE1 NEBL ARHGAP21 EZR CEACAM5 NPM1 RPL23 APLP2 HNRNPH1 IFIT2

Decreased expression (100):
GAPDH NPSR1 HSPA5 SLC7A11 MUC6 ITGA6 TNS4 PTMA ANXA2 CD55 FLNB NALF1 CEMIP MDM2 RNF43 GPHN GOLGA4 NCOR1 ACTN4 PPP2R2A MED13L PRSS3 H1-0 PIGR MUC5AC
PNISR SETD5 PPARG RBPJ PABPC1 TNFRSF10B CD46 ZFAND3 ANTXR2 SCD AHNAK ITGB4 GRIN2B CALB1 ONECUT3 CADPS APBB2 SBF2 ANKRD17 RAB3GAP1 PHLDA1 RNF145 NF1 RRBP1 FAM13A
IARS1 FERMT1 NFIA FBXW7 P4HA1 NDRG1 RBM39 TAF1D PAN3 MBD5 VCL HSD17B12 GSK3B COG5 RREB1 BIRC6 DLG1 MON2 PUM2 RAB1A USP3 GDF15 GREB1L GCC2 KDM7A
SPRED2 MSI2 STRN3 OGA PTBP3 WDR45B ANKRD11 ARHGAP32 UBA6 INSIG1 WASF2 DERA SREBF2 ABHD2 CNOT2 PTPRR GARS1 GPRC5A EPCAM PRAG1 EXOC1 AP3B1 ESYT2 GPCPD1 TM9SF3
